Organism: Homo sapiens
Source: Enrichr library Table Mining of CRISPR Studies
Set type: hits from tables of published CRISPR screens

Genes (10):
HIF1A, CREB1, STK11, PRKAB1, PPARGC1A, ATG13, PRKAA1, GABPA, PRKAA2, PRKAB2

Gene set: Supplemental, PMC6113057 (Tablesupplemental)
Study: PMC6113057
